Organism: Homo sapiens
Source: Enrichr library LINCS L1000 Chem Pert
Set type: genes differentially expressed after treatment with a drug or compound
Resource: https://clue.io/

Up-regulated or higher (105):
AASS ABCA2 ABCA3 ABRAXAS2 ACKR4 AHCYL2 AKAP9 AKR1C2 ALAD ALDH1A3 ALDH7A1 ANGEL2 ANKRA2 ANKRD34C ANXA11 APAF1 APOE AQP4 ARHGAP28 ARL4C ARPP19 ASIP BCL7C BFSP2 BHMT2
BMP15 C11orf71 C6orf120 CA12 CAPN9 CAPRIN1 CCDC144A CCKBR CCNA1 CCNA2 CD4 CDS2 CHRDL1 CHRNA2 CIB2 COCH COL1A1 COPS7B COPS8 CRISP1 CYP2A7 CYP2E1 CYP3A43 DBP DHRS12
DNAH3 EDA ELP4 ETV2 EXOG FAH FERMT2 FOSL2 FOXC2 FRS2 GADD45A GNAI3 GNAQ GNB5 HAVCR1 HES1 HOMER3 HSPH1 IGHM IL22RA1 IPO13 ISOC1 ITGB4 ITIH3 JHY
KAZN LEPR MELK NAXD NOL3 NPM1 NPY NRG1 PAGR1 PLS1 PNKP PRCP PRDX6 PRPF18 PRY PTPRC RELB RETREG2 REX1BD RIPOR1 RNH1 SMC3 STX1A TAF7L UBE2C
UTP14A VCAM1 XK ZNF586 ZNF862

Down-regulated or lower (107):
SGF29, CISD1, TMEM258, DNASE2, GNPDA1, CDHR1, OPLAH, CASP6, GAPDH, RPL18, PLXDC1, IARS2, HHEX, GNG11, CLTB, AKR1C1, XBP1, PLSCR2, AIMP2, SMNDC1, PLXNA1, COMT, ERLIN1, DDX3X, BBIP1,
ATP6V1C1, B3GALT1, CALY, CTNND1, PSMC6, ERAP1, AASDHPPT, SLC22A1, RPA3, SIKE1, ASCL3, PPM1H, CYP1A1, CRB1, DNAI2, ASGR2, CAV2, PUS7L, TMEM267, ERGIC3, FGA, HLA-DMA, AP1M2, DDX43, FAM149B1,
CDK9, ELF5, H3C8, FBXO42, JMJD6, CHL1, METRN, RRN3, CAPZB, CACNA1I, SSTR3, CASP3, DNAJC6, KNG1, TUBB6, AKTIP, APOC4, NR3C1, CALM1, DHX34, PCM1, BPHL, DMAC2L, UBE2L6, CASP10,
PPP1R7, SH3BP5, ARID4B, CMAS, AKT3, FGFR2, SLC3A2, PLP1, CRTC3, MPC2, ATP6V0E2, BMP4, ZNF232, SFN, DNAH17, PNMA2, DPH5, ATG3, BLOC1S1, DSCC1, DNAJC4, DAXX, ABHD6, CRY2, L1CAM,
HESX1, GHITM, PCLAF, NUSAP1, CCNF, PKLR, BIN1

Gene set: CPC004 HCC515 6H-vorinostat-10.0
